CPC009 HEPG2 6H-BRD-K83670234-10.0
Homo sapiens, Enrichr library LINCS L1000 Chem Pert

Set type: genes differentially expressed after treatment with a drug or compound
Resource: https://clue.io/

Up-regulated or higher (133):
- ACAA2 (acetyl-CoA acyltransferase 2)
- ADCY9 (adenylate cyclase 9)
- AGRN (agrin)
- AHCYL2 (adenosylhomocysteinase like 2)
- ALDH9A1 (aldehyde dehydrogenase 9 family member A1)
- ALDOA (aldolase, fructose-bisphosphate A)
- ALMS1 (ALMS1 centrosome and basal body associated protein)
- ANXA2P1 (annexin A2 pseudogene 1)
- APMAP (adipocyte plasma membrane associated protein)
- ARHGAP19 (Rho GTPase activating protein 19)
- ARSD (arylsulfatase D)
- ATP6V0A1 (ATPase H+ transporting V0 subunit a1)
- BBIP1 (BBSome interacting protein 1)
- CBLL1 (Cbl proto-oncogene like 1)
- CCNB1 (cyclin B1)
- CCND2 (cyclin D2)
- CHCHD7 (coiled-coil-helix-coiled-coil-helix domain containing 7)
- CIB2 (calcium and integrin binding family member 2)
- CIRBP (cold inducible RNA binding protein)
- CLEC1B (C-type lectin domain family 1 member B)
- CLEC2B (C-type lectin domain family 2 member B)
- CLTA (clathrin light chain A)
- COCH (cochlin)
- COLGALT2 (collagen beta(1-O)galactosyltransferase 2)
- COPZ1 (coat protein complex I subunit zeta 1)
- DAPK1 (death associated protein kinase 1)
- DCAF11 (DDB1 and CUL4 associated factor 11)
- DECR2 (2,4-dienoyl-CoA reductase 2)
- DNASE2 (deoxyribonuclease 2, lysosomal)
- DOCK2 (dedicator of cytokinesis 2)
- DOCK9 (dedicator of cytokinesis 9)
- DTNA (dystrobrevin alpha)
- DTX2 (deltex E3 ubiquitin ligase 2)
- EI24 (EI24 autophagy associated transmembrane protein)
- EPS8L2 (EPS8 signaling adaptor L2)
- ERAL1 (Era like 12S mitochondrial rRNA chaperone 1)
- FGFR3 (fibroblast growth factor receptor 3)
- GJB3 (gap junction protein beta 3)
- GPR85 (G protein-coupled receptor 85)
- GUF1 (GTP binding elongation factor GUF1)
- HAVCR1 (hepatitis A virus cellular receptor 1)
- HFE (homeostatic iron regulator)
- HIC2 (HIC ZBTB transcriptional repressor 2)
- HNRNPA3 (heterogeneous nuclear ribonucleoprotein A3)
- HSPG2 (heparan sulfate proteoglycan 2)
- HTR5A (5-hydroxytryptamine receptor 5A)
- ID3 (inhibitor of DNA binding 3)
- ID4 (inhibitor of DNA binding 4)
- IER3IP1 (immediate early response 3 interacting protein 1)
- IGF1R (insulin like growth factor 1 receptor)
- IGSF3 (immunoglobulin superfamily member 3)
- IL12A (interleukin 12A)
- IL16 (interleukin 16)
- IL22RA1 (interleukin 22 receptor subunit alpha 1)
- INVS (inversin)
- IQCH (IQ motif containing H)
- ITGA2 (integrin subunit alpha 2)
- ITGA2B (integrin subunit alpha 2b)
- ITGA8 (integrin subunit alpha 8)
- KAZALD1 (Kazal type serine peptidase inhibitor domain 1)
- KAZN (kazrin, periplakin interacting protein)
- KBTBD11 (kelch repeat and BTB domain containing 11)
- KCND3 (potassium voltage-gated channel subfamily D member 3)
- KCNQ2 (potassium voltage-gated channel subfamily Q member 2)
- KLK13 (kallikrein related peptidase 13)
- LAMB4 (laminin subunit beta 4)
- LDB1 (LIM domain binding 1)
- LDLR (low density lipoprotein receptor)
- LETM1 (leucine zipper and EF-hand containing transmembrane protein 1)
- LGR4 (leucine rich repeat containing G protein-coupled receptor 4)
- LHCGR (luteinizing hormone/choriogonadotropin receptor)
- LIMK2 (LIM domain kinase 2)
- LOC100170939
- LONP2 (lon peptidase 2, peroxisomal)
- LOXL2 (lysyl oxidase like 2)
- MAGOHB (mago homolog B, exon junction complex subunit)
- MARF1 (meiosis regulator and mRNA stability factor 1)
- MARS1 (methionyl-tRNA synthetase 1)
- MTMR8 (myotubularin related protein 8)
- NEU2 (neuraminidase 2)
- NEUROD6 (neuronal differentiation 6)
- NOX1 (NADPH oxidase 1)
- NPAS1 (neuronal PAS domain protein 1)
- NPHS1 (NPHS1 adhesion molecule, nephrin)
- NR0B1 (nuclear receptor subfamily 0 group B member 1)
- NR0B2 (nuclear receptor subfamily 0 group B member 2)
- NR3C1 (nuclear receptor subfamily 3 group C member 1)
- NR4A2 (nuclear receptor subfamily 4 group A member 2)
- NR4A3 (nuclear receptor subfamily 4 group A member 3)
- NSUN6 (NOP2/Sun RNA methyltransferase 6)
- OPRM1 (opioid receptor mu 1)
- OR10J1 (olfactory receptor family 10 subfamily J member 1)
- PARD3 (par-3 family cell polarity regulator)
- PHC1 (polyhomeotic homolog 1)
- PLXNB2 (plexin B2)
- PNMA2 (PNMA family member 2)
- PPFIBP2 (PPFIB scaffold protein 2)
- PPIA (peptidylprolyl isomerase A)
- PRAMEF11 (PRAME family member 11)
- PRDM2 (PR/SET domain 2)
- PRDM4 (PR/SET domain 4)
- PRDM5 (PR/SET domain 5)
- PRR16 (proline rich 16)
- PRR34 (PRR34 long non-coding RNA)
- PTMA (prothymosin alpha)
- PTPN13 (protein tyrosine phosphatase non-receptor type 13)
- RETSAT (retinol saturase)
- RIPOR1 (RHO family interacting cell polarization regulator 1)
- RNF34 (ring finger protein 34)
- RPAP1 (RNA polymerase II associated protein 1)
- RREB1 (ras responsive element binding protein 1)
- RTN3 (reticulon 3)
- SLC26A1 (solute carrier family 26 member 1)
- TAFAZZIN (tafazzin, phospholipid-lysophospholipid transacylase)
- TANK (TRAF family member associated NFKB activator)
- TBC1D1 (TBC1 domain family member 1)
- TBXA2R (thromboxane A2 receptor)
- TCF12 (transcription factor 12)
- TCF3 (transcription factor 3)
- TCP11L1 (t-complex 11 like 1)
- TFAP2A (transcription factor AP-2 alpha)
- TG (thyroglobulin)
- TJAP1 (tight junction associated protein 1)
- TM4SF1 (transmembrane 4 L six family member 1)
- TM9SF1 (transmembrane 9 superfamily member 1)
- TMT1A (thiol methyltransferase 1A)
- TP53AIP1 (tumor protein p53 regulated apoptosis inducing protein 1)
- WFDC8 (WAP four-disulfide core domain 8)
- YWHAH-AS1 (YWHAH antisense RNA 1)
- ZBTB24 (zinc finger and BTB domain containing 24)
- ZFAND5 (zinc finger AN1-type containing 5)
- ZNF132 (zinc finger protein 132)
- ZNF821 (zinc finger protein 821)

Down-regulated or lower (160):
ARHGEF7, GABRB2, FDFT1, HIP1R, P4HTM, PLP1, HERC4, CYP27B1, COL9A2, BNC2, DDX19A, CD86, ANGPTL2, NREP, ATP2A3, PAIP1, HLA-C, ABHD2, ATG9A, SLC25A14, CMPK1, CTSH, AOC4P, CDK11A, C5,
CLEC16A, CCN2, SORBS3, DBI, DNAJA3, ADM, GJB1, APEH, ATP2C1, ATPAF2, SLC52A1, FOXC2, ATP8A1, CACNB1, ZNF586, AQP4, BTG3, DDR1, CSNK2A1, CEP83, ATP2B2, NMT1, GFER, CASP6, NUP93,
ATF4, AQP1, DAG1, AMDHD2, CENPC, DAXX, SPAG7, ADH5, ARL4D, FKBP4, ICAM3, DNAL4, CYLD, CDK5R1, IL1B, CASP3, GALNS, MBOAT7, C2, BABAM2, IGFBP1, GNAS, CTF1, CPNE3, RPN1,
MELK, DNM1, DICER1, STAT5B, MEAK7, SLC38A6, EIF4A2, RXYLT1, APOE, CROCC, CREBBP, HFE, CTRL, FGL1, TSR3, CA6, JMJD6, BBX, NOP16, HIKESHI, CRLF2, JADE2, EGFR, ANKRD36BP2, NNT,
ACAT1, CELSR1, PSPH, ARHGAP25, KLHL21, GATA3, KIF14, CCNL1, DGKZ, ATXN7L1, COPS7A, EML3, CAMK1G, RFPL2, ELAC1, ST6GAL1, PSMD2, APBB2, FZD8, CALML4, IGSF9B, NUSAP1, CYBA, SIKE1, GTF2E2,
BSPRY, DMAC2L, SGCB, CALU, CHI3L1, CREB3L1, PPP1R17, PLXNA1, DDIT4, ARF1, HSPH1, HROB, PSME2, ADAR, GADD45A, ADAMTS2, FGF6, AKT3, ASB1, IGHM, DIAPH1, A1CF, ANKRD10, PLXND1, ATP6AP2,
ANO2, TAF1C, ASPN, CRHR1, STAT3, FUT3, INPP1, USP14, SH3BP5, MNAT1
